# Snai1 (DataSet_11_131)

Organism: Mus musculus
Source: KnockTF
Method: differential expression after knockdown or knockout of a transcription factor or cofactor; direction is not given

Most changed genes, in the source's order (200):
Hsf2, Bsg, Mdk, Cox6b2, Tcof1, Lsm2, Tecr, Acin1, Mlf2, Pfn1, Psmb7, Smn1, Sp3, Ifitm2, Gng3, Uchl1, Chd4, Znhit1, Ina, Trh, Cldn6, Agtr2, Sfn, Ifitm3, Banf1,
Nme4, Rnf5, Mta2, Rrp1, Gstm2, Actb, Pfdn1, Mettl1, Lin37, Isyna1, Hsp90ab1, Pkm, AI413582, Lin28a, Dab2ip, 3000002C10Rik, Malat1, Pdap1, Ldb1, Drap1, Esf1, Ruvbl2, Btg2, Lgals9, Rnf167,
Ppp1r14a, Dcakd, Mirg, Igfbp2, Irs2, Ca4, Cdc34, Crip1, Gapdh, Pcbp4, Ssr2, Cfl1, Csnk2b, Mea1, Samd1, Plekhj1, Aip, Mrpl4, Smc2, Stap2, Rabac1, Dynlrb1, Cuta, Myl9, Rad23a,
Praf2, Cd68, Ppp4c, Med27, Gnai2, Klf5, Txndc12, Atic, Cldn4, Phpt1, Flna, Nupr1, Ube2o, Carm1, Ncln, Apoe, Zc3h13, Kat2a, Nnat, Mmp13, Sec31a, Snord104, Cyth2, Nedd1, A630072M18Rik,
Pemt, Mbd3, Vars1, Mier3, Dancr, Tpgs1, Gan, Sars2, Rsph4a, Mir1949, Rab30, Fkbp8, Pi4k2b, Glrx, Xpnpep3, Rnd2, Zfp568, Ppp1r11, Khsrp, Sart3, Tomm40, Grem2, Cacnb3, Nt5dc2, Cyba,
Zfp428, Bmi1, Josd2, Gtse1, 2410002F23Rik, Vps72, Gabarap, Pdgfc, Bivm, Gap43, Cyp39a1, Rab4b, Gna15, Wbp2, Ly6e, Ppdpf, Pim2, Ssbp3, Il1rl1, Vgll3, Tgif1, Gigyf1, 2610528J11Rik, Accsl, Aaas,
Arid1a, Usp9x, Csrp1, Ralgds, Cdkn1a, Ascc1, Clybl, Exosc5, Gnptg, Wipf1, Ctxnd1, Capns1, Dcun1d4, Mpv17l2, Socs5, Pcmtd2, Ctsk, Txn2, Fxr2, Ltbp4, Ppp6r1, Sesn2, Ube2c, Kbtbd8, Nle1,
Gstm6, Zc3h18, Ppp1r15a, Nfkbid, Slc75a1, Smarca4, Nanog, Ptgr3, Smarcc1, Ddx43, Slc39a10, Rnf103, Zmym2, Crabp1, B2m, Myb, Pcdh1, Arfip1, Zcchc3, Ralbp1, Tbc1d19, Pold2, Elof1, Ifit2, Crip2
